Organism: Homo sapiens
Source: Enrichr library LINCS L1000 Chem Pert
Set type: genes differentially expressed after treatment with a drug or compound
Resource: https://clue.io/

Up-regulated or higher (68):
- AAK1 (AP2 associated kinase 1)
- ADRA1A (adrenoceptor alpha 1A)
- AFF1 (ALF transcription elongation factor 1)
- AKAP8L (A-kinase anchoring protein 8 like)
- AKAP9 (A-kinase anchoring protein 9)
- ANGEL2 (angel homolog 2)
- ANK1 (ankyrin 1)
- ARHGAP12 (Rho GTPase activating protein 12)
- BSPRY (B-box and SPRY domain containing)
- C5 (complement C5)
- CALM3 (calmodulin 3)
- CD44 (CD44 molecule (IN blood group))
- CD55 (CD55 molecule (Cromer blood group))
- CD68 (CD68 molecule)
- CDH3 (cadherin 3)
- CENPC (centromere protein C)
- CNNM3 (cyclin and CBS domain divalent metal cation transport mediator 3)
- COL4A3 (collagen type IV alpha 3 chain)
- CORO1A (coronin 1A)
- CYLD (CYLD lysine 63 deubiquitinase)
- DICER1 (dicer 1, ribonuclease III)
- DNAH3 (dynein axonemal heavy chain 3)
- DOCK6 (dedicator of cytokinesis 6)
- DTL (denticleless E3 ubiquitin protein ligase adapter)
- DVL1 (dishevelled segment polarity protein 1)
- EDAR (ectodysplasin A receptor)
- ELAC2 (elaC ribonuclease Z 2)
- EML3 (EMAP like 3)
- ERG (ETS transcription factor ERG)
- ETV2 (ETS variant transcription factor 2)
- GOLGA2 (golgin A2)
- GYG2 (glycogenin 2)
- HNRNPL (heterogeneous nuclear ribonucleoprotein L)
- HSP90B1 (heat shock protein 90 beta family member 1)
- HSPH1 (heat shock protein family H (Hsp110) member 1)
- HUNK (hormonally up-regulated Neu-associated kinase)
- HUS1 (HUS1 checkpoint clamp component)
- IGHM (immunoglobulin heavy constant mu)
- ITGA10 (integrin subunit alpha 10)
- ITGA2B (integrin subunit alpha 2b)
- KATNA1 (katanin catalytic subunit A1)
- KDM4A (lysine demethylase 4A)
- KHSRP (KH-type splicing regulatory protein)
- KLHL21 (kelch like family member 21)
- MBNL1 (muscleblind like splicing regulator 1)
- MELK (maternal embryonic leucine zipper kinase)
- MIS18A (MIS18 kinetochore protein A)
- MLEC (malectin)
- MLNR (motilin receptor)
- NR0B1 (nuclear receptor subfamily 0 group B member 1)
- NREP (neuronal regeneration related protein)
- OGG1 (8-oxoguanine DNA glycosylase)
- OTOF (otoferlin)
- PHGDH (phosphoglycerate dehydrogenase)
- PKLR (pyruvate kinase L/R)
- PKP3 (plakophilin 3)
- POLD4 (DNA polymerase delta 4, accessory subunit)
- PPAN (peter pan homolog)
- PTK2B (protein tyrosine kinase 2 beta)
- PTMA (prothymosin alpha)
- RASGRP2 (RAS guanyl releasing protein 2)
- RER1 (retention in endoplasmic reticulum sorting receptor 1)
- RFC5 (replication factor C subunit 5)
- RRP1B (ribosomal RNA processing 1B)
- UTP14A (UTP14A small subunit processome component)
- WASHC4 (WASH complex subunit 4)
- XK (X-linked Kx blood group antigen, Kell and VPS13A binding protein)
- ZNF586 (zinc finger protein 586)

Down-regulated or lower (48):
GM2A, FAM149B1, ARID3B, ZBTB35, ABCA5, BHLHE40, AMACR, ASAP3, ZNF821, ASMT, DYRK2, XBP1, PLEKHH3, ATXN2L, CNOT4, ASAP2, JADE2, ACO2, APOOL, CALU, ARID5B, ADAP2, BNIP3L, CACNG4, ARHGAP35,
FAIM, SMYD3, AKR1C1, KCTD5, CARMIL1, SPAG7, CCDC33, SMNDC1, CACNG5, ATF4, ADAMTS7, CCDC40, AURKA, CYTH1, PGRMC1, ATP2B1, FOXF1, CHKB, TNFRSF4, ZNF862, ZNF83, CALM1, CBFA2T2

Gene list: CPC012 HCC515 6H-BRD-K03736784-10.0
